Organism: Homo sapiens
Source: Enrichr library LINCS L1000 Chem Pert
Set type: genes differentially expressed after treatment with a drug or compound
Resource: https://clue.io/

Up-regulated or higher (108):
ABCC3 ABHD4 ACBD3 ADGRE5 AGTR1 AKR1C1 AKR1C2 AKR1C3 ANKRD10 ANKRD28 AOX1 APOD ARHGAP29 ASAP2 ATF4 C1RL CALCOCO1 CBS CCN2 CCNG2 CLCN3 COCH COL9A2 COLEC12 CSGALNACT1
CST1 CTDSP2 CYP1B1 DDAH1 DOCK9 EDN1 EIF4B EPS8 ERBB2 ERBB3 FEZ2 FLNB FOXO4 GPR137B GREM1 GRIA2 H2AC6 HBP1 HDAC6 HSD17B11 HTATIP2 IDO1 IGF1R IGF2BP3 IRS2
ITGA3 KCNMA1 KCNN4 LEPROT LRP10 LY75 MAFF MAP4 MARCKS MED1 MET MFAP5 MGAT4B MGLL MTMR11 MVP NBR1 NFIB NIPSNAP1 NNMT NPC1 NQO1 NUPR1 PAN2 PCK2
PDLIM5 PDZK1IP1 PHGDH PLAAT3 PLCB1 PLCB4 PNMA2 PROM1 PYGL RALBP1 RAP2A RBKS RNMT S100P SCAMP1 SLC7A1 SLC7A11 SOX9 SPATA20 SPOCK1 SQSTM1 SRPX SULT1C2 SYT1 TGM2
TM4SF4 TMSB15A TSPAN8 TWF2 TXNIP VEGFC VNN1 YPEL5

Down-regulated or lower (88):
TPSAB1, SKP2, RNASE2, B3GNT1, LYZ, KIT, THY1, ID3, SERPINB3, S100A9, RGS1, S100A7, KCTD12, FEN1, KPNA2, TFRC, SPP1, SERPINB4, RAD51C, ENPP2, SERPINF1, CD27, HCAR3, COL15A1, MLEC,
HMOX1, H4C3, HOPX, POLE2, CLIC5, CDC25A, MRPL35, FABP5, IL1RN, ALDH1A3, EXOSC4, CD24, VSNL1, YAP1, SPRR1B, KRT6A, CDC42, PI3, PGAM1, GRWD1, KRT13, CPA3, SPRR3, LAMP3, MCAM,
MPZL2, TFDP1, TCF21, RRS1, CDK1, RFC3, FDFT1, SEPHS1, GINS2, SLC5A6, P2RY14, CADM1, IGHM, ISG15, ODC1, ZEB1, CD164, MCM4, IGL, SFN, JCHAIN, UGCG, LMO4, S100A8, CORO1A,
CKS2, FCER1A, PEG3, IDH3A, CETN2, CSTA, CCNA2, TPPP3, CTSH, ELANE, EREG, TRIP13, TPSB2

Gene set: LJP008 HEPG2 24H-GSK-1059615-10
